Organism: Mus musculus
Source: Enrichr library SysMyo Muscle Gene Sets
Set type: genes differentially expressed in disease samples or models against controls
Resource: http://sys-myo.rhcloud.com/

Up-regulated or higher (184):
1110046J04Rik, 4732490B19Rik, 4932441J04Rik, Abracl, Actr1a, Adam12, Adamts5, Agtrap, Ahnak2, AI837181, Akr1a1, Akr1b8, Ampd3, Angptl2, Ankrd1, Anxa6, Ap2s1, Aplnr, Apobec3, Aqp11, Arhgap10, Arl4c, Arl6ip5, Armh4, Dok1,
Asl, Atp2a2, Atp6ap2, B4galnt1, Baiap2l1, Brf2, Bsg, C1qtnf6, Cacnb1, Capns1, Ccl8, Cd276, Cd68, Cd74, Cdk6, Cdkn1c, Cgref1, Chrnb1, Cidea, Cilp, Clec4d, Cog4, Col4a1, Col4a2, Col5a3,
Col6a2, Coxfa4l3, Cstb, Ctsz, Cyba, Cyfip2, Ddx47, Dhrs7c, Dnttip1, Dusp14, E2f2, Ebp, Eid2, Ezr, Fbln7, Fgfrl1, Fggy, Fhit, Fkbp10, Flot2, Gabrd, Gak, Galk1, Glb1, Glmp,
Glrp1, Gm17396, Gpi1, Gprc5b, Gpsm2, Gpx1, Grn, H2-Aa, H2-Ab1, H2-DMb1, H2-DMb2, H2-Eb1, Hacd1, Hcls1, Hlx, Ier3, Igf2, Ik, Impdh1, Itga7, Itgax, Kcne5, Kcnu1, Klf5, Klk1b26,
Laptm5, Lrp11, Lrp2bp, Lrrk1, Lsp1, Fez1, Maged2, Map1lc3a, Map2k3, Map4k4, Marchf2, Micu1, Mmp14, Mpeg1, Mybph, Myh8, Mymx, Ndrg4, Neu2, Nfkb2, Nop58, Npdc1, Nrm, Nrn1, Nrros,
Nt5c, Nudt14, Nudt16l1, Obsl1, Os9, Osbpl3, P3h1, Paf1, Pcbd1, Pdk3, Pak1, Pkp2, Plcl2, Pld3, Plekho1, Plxnb2, Preb, Prpsap1, Prune2, Tep1, Ptms, Qsox1, Ralgds, Rap1gap2, Rbck1,
Rbpms2, Reep5, Rilp, Rnase6, Rpa1, Rrm2, Rtcb, S100a13, Sec23b, Serpinb1a, Serpinb6a, Sfxn3, Sgta, Shisal1, Sln, Smim3, Snrpb, Stat6, Stmp1, Tbx4, Teddm2, Tgfb1, Timp1, Tlcd2, Tlcd3b,
Tmbim1, Tmeff1, Tmem50a, Trit1, Tspo, Ttc9, Twist2, Ucp2, Zfp105

Gene set: MGS1355 Murine male age12wk tib anterior day21 post cardiotoxin injection v day0 GSE45577
Study: GSE45577
